Organism: Homo sapiens
Source: Harmonizome dataset CM4AI KOLF21J CRISPRi Gene Perturbation Atlas
Set type: gene perturbation
Association: gene-gene perturbation associations by differential expression of gene A following perturbation of gene B
Measurement: gene expression by RNA-seq

Increased expression (266):
SLC46A2, MITF, RASSF10, IQCJ, OR10A3, NME5, GJB3, KCNJ8, KCNJ9, NPSR1, TCL1A, ASB12, FNDC7, HGD, PKP1, MBLAC1, BSND, SPAM1, CD1D, JUNB, RSPH6A, PRICKLE4, PGAM2, TRIM15, FGL2,
PON1, RAX, DGAT2L6, RSPO3, NPY5R, GPR26, SREBF2, PSCA, RLN1, LRRIQ4, LONRF2, NPIPA2, NPIPA5, HBB, COQ6, CYP26A1, TAS2R19, LGALS9, SLC28A3, RGPD4, ARRDC2, ADAD2, ALPK2, C11orf86, REN,
SLC39A4, SERF1A, C11orf87, SPRR1B, CXCL1, ARSI, HAS1, NLRP10, ITIH6, SPMIP10, AHNAK2, CCDC134, KRT86, TREX2, KHDC1L, VSIG2, MROH5, HNF1A, LTB, TIMD4, VCX3B, RBM46, ADGRG3, ALX4, SOHLH1,
PNMA6F, SYT15B, MYMK, VXN, CFAP119, DNAAF8, GMCL2, PNMA8B, SPATS1, C3AR1, MCHR1, ZNF524, CCR9, C6orf118, C1QL3, SLCO1B3, SBK3, LURAP1L, IAH1, MYBPHL, RASL10A, SPOCK2, PLEK, DNAJC5B, SLC6A4,
SLC6A1, CDH6, CES3, TBX20, PLCXD3, KLRF1, IAPP, FLT3LG, SCRT2, CD48, VIT, PCDHB10, PCDHB13, IFIT2, GGT5, COX7A1, LIPJ, SCG2, APOH, SULT2A1, CD53, TTC9B, MCCD1, TEX19, CHI3L2,
LIME1, GRIN3B, ANKS4B, ZCCHC12, C20orf144, PF4, ETNPPL, BTNL8, CTF1, CCL27, KCNK4, GAGE10, DNAJB13, CH25H, MRLN, OPRK1, MAMDC4, ZDHHC11B, THTPA, TEX12, SST, SERPINB3, SERPINB8, KCNA1, PCDHAC1,
AOC2, WNT4, MAGEH1, SYT5, PSMB5, SLC36A2, LRRC26, LDLRAD2, DPH1, TMPPE, PRPH, ARL13A, RBM24, ITGAM, HTR1B, VAV1, IP6K3, TMEM31, GPR62, IBSP, SLC22A31, SIDT1, ST18, SMCO3, ZC2HC1B,
LOXL4, GALNT9, PXT1, MT1M, CBFA2T3, CDC20, ANXA9, PADI1, FSTL3, CD8A, TICAM1, UQCRQ, AMDHD1, C10orf90, TGM6, PIK3C2G, CYP4A22, HIC1, ZMYND12, RORC, CPZ, P2RX7, HTR2A, NMUR1, ITIH4,
FBXO32, PRSS55, PRAM1, PNLDC1, HEPHL1, PIH1D2, PIGX, COQ9, MTMR6, PRAG1, NPAS3, ARMCX6, FOXL2NB, NYAP1, EXOC3L2, CD248, LRIG3, CPNE3, SPATA7, BNIP2, B9D1, PDCD5, IDI2, PRR19, MAGEF1,
SLC47A2, ZNF367, RAI14, PGGHG, PNMA8A, RAD51, SGCE, STAMBP, TRAPPC1, TSPYL5, GATB, SEL1L3, UCHL5, ROMO1, CA11, CMC2, FUNDC1, FHIP1A, ITGB1BP1, FBXO10, MRPL3, NIPAL3, KLHL14, NUP188, TMEM214,
TCEA2, POLR2A, RBMX, CBFA2T2, ARID4A, NDUFS1, POU3F4, KLHL32, RBM12, NIT1, NAA35, TFB1M, ZNF622, VSNL1, PIP4K2A, CHODL

Decreased expression (128):
GSK3A, NANOGP8, IRF9, C19orf44, TRAPPC12, RAB9A, RHEBL1, WASF2, FAM110B, OLFML2B, BIK, KCNQ4, VSIG1, GUCY1B1, IRAG1, TMEM200B, EIF1AD, OPRM1, TRPV2, SNPH, S100B, C1orf146, CRX, ADH6, CLCN7,
CFAP418, IL23A, TNFSF13, OLFM3, TFEB, S1PR5, SLC10A1, C7orf57, SPMIP3, RNASE4, TSSK6, SLC5A9, TFF3, DHDH, CNTNAP4, PROB1, A4GALT, TPH1, A1CF, MDGA1, TNN, C4orf51, TAPBPL, NPFFR1, PLAT,
PLA2G4B, PTH2R, DCAF12L1, SMIM10, HTR1E, SVOPL, ACSS1, REEP1, ACE, SLC30A10, TRMT1, DUOX1, CAPZA2, SMC5, ANK1, SASS6, STOM, TENT4A, CNST, GLIPR1L1, PELI3, CARS1, UNC80, BMF, CCDC138,
SIAH2, EMG1, KANK3, FBLL1, SENP3, THAP5, PILRA, ZNF423, LYRM7, TMTC1, SMARCAL1, PTPRO, NIPBL, NMI, TENM1, SLC7A10, PXDN, MLLT6, GSTM4, ODF2L, LASP1, SMARCD3, TMEM131L, ARHGAP33, VCAN,
ISG20L2, NEDD4, NAV3, PITPNM2, TDRD3, TTBK2, QRFPR, TSC22D4, NAA20, NME7, RRP9, THBS3, TXNL4B, SKI, FAM217A, UBALD2, DNA2, UBE2R2, ZBTB37, FAM13B, PAF1, MARCHF1, CHRM5, DBR1, MCOLN2,
DHX38, MPDZ, VDAC1

Set: RHOBTB2
Rho-related BTB domain containing 2. The protein encoded by this gene is a small Rho GTPase and a candidate tumor suppressor. The encoded protein interacts with the cullin-3 protein, a ubiquitin E3 ligase necessary for mitotic cell division. This protein inhibits the growth and spread of some types of breast cancer. Three transcript variants encoding different isoforms have been found for this gene. [provided by RefSeq, Nov 2011] (NCBI Entrez Gene Database, 23221)
